BRD-K10882151_BO2 (inhibits RAD51)_DV90_6.0_h_40.0_um
Homo sapiens, Harmonizome dataset LINCS L1000 CMAP Signatures of Differentially Expressed Genes for Small Molecules

Set type: small molecule perturbation
Association: gene-small molecule associations by differential expression of gene following small molecule perturbation
Measurement: gene expression by L1000 assay

Increased expression (63):
- CHI3L1 (chitinase 3 like 1)
- IFI6 (interferon alpha inducible protein 6)
- NQO1 (NAD(P)H quinone dehydrogenase 1)
- HMGCS1 (3-hydroxy-3-methylglutaryl-CoA synthase 1)
- SCD (stearoyl-CoA desaturase)
- SORBS1 (sorbin and SH3 domain containing 1)
- IFI27 (interferon alpha inducible protein 27)
- EFS (embryonal Fyn-associated substrate)
- SERPINH1 (serpin family H member 1)
- ALDH3A1 (aldehyde dehydrogenase 3 family member A1)
- TMEM41B (transmembrane protein 41B)
- RPS11 (ribosomal protein S11)
- C14orf132 (chromosome 14 open reading frame 132)
- RPS4Y1 (ribosomal protein S4 Y-linked 1)
- DNAJB4 (DnaJ heat shock protein family (Hsp40) member B4)
- PEG3 (paternally expressed 3)
- MMP1 (matrix metallopeptidase 1)
- FOLR1 (folate receptor alpha)
- KRT5 (keratin 5)
- MMP12 (matrix metallopeptidase 12)
- MLF1 (myeloid leukemia factor 1)
- VWF (von Willebrand factor)
- HSPA1A (heat shock protein family A (Hsp70) member 1A)
- MAP1B (microtubule associated protein 1B)
- HLA-DQA1 (major histocompatibility complex, class II, DQ alpha 1)
- RGS5 (regulator of G protein signaling 5)
- NEFH (neurofilament heavy chain)
- STEAP1 (STEAP family member 1)
- HSPH1 (heat shock protein family H (Hsp110) member 1)
- SULF1 (sulfatase 1)
- DDIT4 (DNA damage inducible transcript 4)
- FOSL1 (FOS like 1, AP-1 transcription factor subunit)
- CTSZ (cathepsin Z)
- DMTF1 (cyclin D binding myb like transcription factor 1)
- JUN (Jun proto-oncogene, AP-1 transcription factor subunit)
- CADM1 (cell adhesion molecule 1)
- FTH1 (ferritin heavy chain 1)
- BAG3 (BAG cochaperone 3)
- DENND5A (DENN domain containing 5A)
- DUSP1 (dual specificity phosphatase 1)
- DNAJB1 (DnaJ heat shock protein family (Hsp40) member B1)
- SFN (stratifin)
- FHL2 (four and a half LIM domains 2)
- RRP8 (ribosomal RNA processing 8)
- DPT (dermatopontin)
- TBX3 (T-box transcription factor 3)
- AKR1C1 (aldo-keto reductase family 1 member C1)
- CST1 (cystatin SN)
- HSPA6 (heat shock protein family A (Hsp70) member 6)
- TXNRD1 (thioredoxin reductase 1)
- ZNF423 (zinc finger protein 423)
- SLC7A11 (solute carrier family 7 member 11)
- SERPINB5 (serpin family B member 5)
- DKK1 (dickkopf Wnt signaling pathway inhibitor 1)
- AKR1C2 (aldo-keto reductase family 1 member C2)
- TPP1 (tripeptidyl peptidase 1)
- 1060P11.3
- ST6GALNAC2 (ST6 N-acetylgalactosaminide alpha-2,6-sialyltransferase 2)
- HMOX1 (heme oxygenase 1)
- RHOB (ras homolog family member B)
- FADS1 (fatty acid desaturase 1)
- PHLDA2 (pleckstrin homology like domain family A member 2)
- SLC2A3 (solute carrier family 2 member 3)

Decreased expression (49):
- SDC2 (syndecan 2)
- ATP1B1 (ATPase Na+/K+ transporting subunit beta 1)
- CPS1 (carbamoyl-phosphate synthase 1)
- IGL (immunoglobulin lambda locus)
- SERPINB2 (serpin family B member 2)
- LMO2 (LIM domain only 2)
- DUOX2 (dual oxidase 2)
- TMEM176B (transmembrane protein 176B)
- TNFSF10 (TNF superfamily member 10)
- HMG20B (high mobility group 20B)
- MRPS2 (mitochondrial ribosomal protein S2)
- CITED2 (Cbp/p300 interacting transactivator with ED-rich tail 2)
- PCSK6 (proprotein convertase subtilisin/kexin type 6)
- IGFBP2 (insulin like growth factor binding protein 2)
- PDZK1IP1 (PDZK1 interacting protein 1)
- SOX4 (SRY-box transcription factor 4)
- NAT1 (N-acetyltransferase 1)
- GOLGA8H (golgin A8 family member H)
- CXCL14 (C-X-C motif chemokine ligand 14)
- SLC75A1 (solute carrier family 75 member 1)
- HOXC6 (homeobox C6)
- HHEX (hematopoietically expressed homeobox)
- ALDOB (aldolase, fructose-bisphosphate B)
- PLAGL1 (PLAG1 like zinc finger 1)
- CCND1 (cyclin D1)
- WNT5A (Wnt family member 5A)
- GPRC5A (G protein-coupled receptor class C group 5 member A)
- IGFBP5 (insulin like growth factor binding protein 5)
- CYFIP2 (cytoplasmic FMR1 interacting protein 2)
- TOP2A (DNA topoisomerase II alpha)
- CDH6 (cadherin 6)
- MUC1 (mucin 1, cell surface associated)
- SLC37A4 (solute carrier family 37 member 4)
- GATM (glycine amidinotransferase)
- PPP2R5E (protein phosphatase 2 regulatory subunit B'epsilon)
- KDELR2 (KDEL endoplasmic reticulum protein retention receptor 2)
- PAN2 (poly(A) specific ribonuclease subunit PAN2)
- TCN1 (transcobalamin 1)
- CEACAM5 (CEA cell adhesion molecule 5)
- GOLGA8A (golgin A8 family member A)
- CD24 (CD24 molecule)
- PRR15L (proline rich 15 like)
- ACSL1 (acyl-CoA synthetase long chain family member 1)
- NNT (nicotinamide nucleotide transhydrogenase)
- PTP4A2 (protein tyrosine phosphatase 4A2)
- TFF1 (trefoil factor 1)
- DCLK1 (doublecortin like kinase 1)
- SUN1 (Sad1 and UNC84 domain containing 1)
- ORC1 (origin recognition complex subunit 1)
